GSE208634 1 V 0 DOXYCYCLINE HUMAN
Homo sapiens, Enrichr library RummaGEO DrugPerturbations 2025

Study: GSE208634
Set type: genes differentially expressed after treatment with a drug or compound
Resource: https://rummageo.com/

Down-regulated or lower (1500):
ACTL6A, TENM3, SETD3, LRP8, H3-3B, EFNA5, BPNT1, CLASP2, ATP6AP2, PGRMC1, ITGA11, MRPL13, FBXL5, OXCT2, HDAC2, EEIG2, ARL15, LIX1L, PRDX1, R3HDM1, GALNT5, PAMR1, DEGS1, SAMM50, ADAT1,
METAP1D, MAGEH1, SQLE, ST3GAL5, ZNF428, MSH6, CDC6, RFWD3, CYB5B, RTL10, TIMMDC1, NSMAF, GLRX3, SLC35B4, CLDN12, KATNB1, KLHL22, BRD3OS, RGS19, DKK1, HNRNPAB, RFT1, THNSL1, DIXDC1, SPAST,
ENOSF1, FGF12, MBTPS2, TMED10, LSM10, PHF20, MTFMT, BACE2, MRGBP, CAMK2N1, ANO7, GRB2, ANTXR1, ELOVL6, TUSC3, SRXN1, SRRD, PIGU, MIA3, ARMC10, RUVBL1, SALL2, GMPS, YWHAH, LEF1,
MANBAL, CDC16, OAZ2, GLTP, TACC3, NUTF2, SPECC1L, JAM3, RPP25, CTPS1, F2RL2, MIMS2, EME1, SLC9A7, MRFAP1, HAUS4, BEX2, NDC1, DSN1, NFYA, RRM2, LARP1, PARVA, NREP, HNRNPF,
WNT5A, CENPK, MRPL49, ZBTB18, PKP4, DYNLL2, ANAPC16, GAGE12D, MBTPS1, TNFRSF11A, CCNB1, LDB2, MAVS, SRI, MAMDC2, GINS3, CIAPIN1, WIPF1, TTC5, DGCR8, ARHGEF3, TUBGCP4, NCAPH, BCHE, TOR1A,
GLI2, IVD, OLFML2A, SNAP29, PGRMC2, RTTN, BRI3BP, ACSS2, PLCG1, PRICKLE2, TSC22D1, ATP5PF, STC2, NICOL1, MRAS, SUGP2, CTSK, RNF4, GINS4, POLR1B, GART, CLSPN, RRM1, PPT2, SND1,
SLC29A3, SDHD, HSPA12A, LTA4H, RCC2, PFKFB4, ANP32E, LAG3, PITPNC1, SSRP1, UBE2E3, TMEM14B, TOX4, CMTM6, DPH5, C19orf73, C6orf120, DSG2, BARD1, UGT8, TMPRSS4, DHFR2, TMEM38A, CDC45, FBXW2,
FANCE, VMA22, BOLA2-SMG1P6, CNBP, MEGF9, AP2B1, FAT4, HEY1, TOMM20, GINS2, GOLM1, WDR62, CAPRIN1, RNF8, SLC6A6, DLGAP5, DENND10, BACE1, ATP1B1, TM4SF19, RAB8A, UCK1, B3GALNT2, PDE6G, NUDT19,
CCDC86, STK39, ZDHHC3, AIF1L, RAD51, KLHL23, PIK3C2B, TMEM14C, MRPL3, SCRG1, KMT5A, GNE, FAN1, ADAMTS12, DFFA, BICD2, SOX9, DYNLL1, TMEM230, ATP5F1C, LAMTOR5, NUP37, BMP4, UBP1, ASTN2,
MMP24, DUSP7, STX6, POLR2G, HOXC12, C9orf40, ARL6, DUSP4, CCDC80, COL8A1, CXXC5, TRIM68, LRR1, SSX2IP, RAP2A, GNG2, GJB1, ST6GALNAC5, PHKB, SNRPB2, DCAF7, PA2G4, OCRL, MRPS10, FRAT1,
SOX4, MXI1, RAN, ASAH1, TMEM183A, INSYN2B, NSD1, HEATR3, MSI2, GTF2E2, HPRT1, REPS1, PADI1, MED20, CHST3, ADARB1, SUMF1, CIZ1, MPZL1, UBE2G1, CBX2, PIK3R4, UBE2G2, KCTD7, IL31RA,
PCNT, ACADM, MRPS35, HOXC10, PLEKHA2, SEPTIN5, TOMM5, GLDC, SV2A, MMGT1, SPATA33, SLC14A1, TNPO3, ADI1, ESD, DKC1, XPO5, DHX32, SEPTIN8, GNPNAT1, KIF13A, RARB, FKBP4, HMGN3, ZNF45,
TMEM64, GINS1, GEMIN5, SLC16A2, PCDHB16, LYPD6, NEU3, ACTR10, ZNF608, NPRL2, SFRP1, ZNF365, C17orf58, ABCF2-H2BK1, FLG, SLC25A15, NIPAL3, IDI1, FUCA1, ST8SIA5, ZFAND5, NSD2, PRICKLE1, ZWILCH, NBPF1,
MTMR2, HGSNAT, YWHAQ, SNAI2, SGK1, VGLL4, KIF20A, BNIP3L, RTN4RL2, PTPN9, C2orf76, TSHZ1, AMOT, WDR12, DENND5B, NR2F2, C10orf90, CYBRD1, MARCHF8, ZNF287, ALDH3A2, SKA3, CHORDC1, CNOT11, HAUS1,
POMGNT2, MTFR1, C9orf78, CETN3, FOXL3, SUCLG2, FBXO45, TTLL10, ERCC2, SHROOM3, GEMIN4, MBD4, FAABTP, ARL13A, PTPMT1, KCTD2, KBTBD4, H2BC12, STOX1, DNAJC25-GNG10, PTPN14, SLC4A11, HSD17B6, HOXC5, CEP85,
RBBP7, ADCY1, CHKA, RNF112, PRKAR2A, GLYAT, UBE2R2, MORC2, PRKAG2, METTL9, NUDT7, P4HA2, CDC42SE2, PCLAF, CAPN2, E2F2, FERMT1, PAFAH1B3, SMAP1, UBR7, RNF43, BANF1, ZNF706, FSTL1, PIGW,
ABHD2, METAP1, FAM81A, NOL4L, PLA2G12A, C6orf163, SLC25A20, CPEB1, TNIK, MVK, CXXC1, LHFPL2, AFAP1L1, LIN9, ATP8B1, TSGA10IP, VPS33A, BMP8B, TMEM245, PIGH, PRKACB, MESD, SUPT4H1, PFKFB2, TUBGCP3,
HOMER2, LDHB, PITHD1, ACAD8, GCLC, LETM1, PPCS, BRCA1, NRIP3, KPNA2, HMCES, PACSIN2, PSMB5, FBXO5, MPV17, FAM20B, MAP3K4, RPL37, PLCB2, AS3MT, GTF2I, CBR1, NID1, RNF130, RALB,
SLC20A1, LIN54, CCNY, TMA7, CUL1, PRMT5, PABPC4L, SHQ1, FOXO3B, CBX1, MADCAM1, TUBGCP5, ALOX5AP, AK5, CEP55, E2F8, ITGB3, NFYB, PRR11, CDPF1, ERLIN1, TM7SF3, C14orf132, SDC2, SORT1,
NMRK1, YY1, ARID2, EXOSC3, ACLY, EPN2, NAA11, ATG10, BRINP2, CREG1, RNF182, PON2, RIOX2, TCTN3, BUB1B, SDHAF3, CYP2U1, SYPL1, PODXL, KIF22, PCMTD2, PHGDH, POLR1A, DHFR, TMEM254,
UXT, MGST1, SNX7, DDX55, TRIM65, PLP1, MAPK14, GALNT11, ANKRD34A, DONSON, MAPK9, ID2, C1orf74, EI24, TADA1, RCL1, GSE1, HOXB6, DARS2, ZNF609, PPME1, RPIA, GLT8D1, RNF141, TSPAN11,
CMC2, RNF168, PDE6D, HEBP1, ZNRF3, PSMG1, IDH3A, CNPY4, MRPS27, POMT2, APAF1, LRP6, FN3KRP, SLPI, CDCA7L, NIPSNAP1, EHMT2, NEDD8, SLC25A11, FBXO9, FADD, PKN1, PCYOX1, KIAA0232, GABRQ,
GOT2, RFC4, STIM1, NR2C2AP, EHBP1, VPS26B, CLMP, LAPTM4B, ERBB3, SBDS, PABIR2, FNDC10, KIF2C, NOLC1, CTDSPL, TMEM144, PCDHB5, GM2A, KLHL42, VSIG2, XPNPEP1, TCTA, CHN1, CILK1, ACTL10,
RNF144A, GSDME, NUBPL, FTO, PTGFRN, CHEK1, EFEMP1, ARL6IP1, SLC71A2, AADAT, PRC1, DHX33, PCYOX1L, CUL4A, PTPRE, JAKMIP2, EIF2AK4, MAD2L1, MAP2K6, SPACA6, LIMCH1, ITGB1BP1, GASK1B, STOM, RNF128,
CREBL2, ALDH18A1, AARS2, SGCA, KANK1, ARL3, APOLD1, MYPN, SP5, SDC3, LRP11, PXDN, HOXA3, STUB1, FYCO1, CMTM1, STC1, ODF2, PTER, COA6, SETD6, IDS, BAG2, MEX3A, RAB6B,
SLC35D1, PCDHB8, ZFTA, FIBCD1, CRIPT, HOXB5, PSMC3, LMAN2L, TIMCC, PXMP2, VAX1, IER5L, RASSF3, CRTAC1, CELF2, NCAPG, PSG8, LRATD2, UBE2T, RAB11FIP3, CSTF1, C1orf198, PMS2, BCL9, IKBIP,
PFN2, ITSN1, NUP205, RNASEH2B, MTMR12, GATC, PBK, TM4SF1, CENPW, ETFA, CMTM4, HPS3, NUDT4, CPOX, C1QBP, GMCL1, CCNDBP1, LRRC8D, APEX1, RNF103-CHMP3, TIMP3, MCM4, UBE2V1, EIF5A2, FBXO34,
MOXD1, MLEC, PCMT1, PSCA, TRAM2, STAC, ANKRD6, ICMT, PDGFC, RBMX, HPS5, PEX6, MDH1, SOX2, MPP2, CDK2AP1, NAP1L4, GTF2F2, CRISPLD2, TRIM16, FAM217B, TLE3, ZFP62, TRIM2, TMEM187,
RRP1B, NSF, EFTUD2, ELOVL4, SEPHS1, STK17B, NSDHL, KCNS3, LRRC17, PPP2R5C, B3GALNT1, MFF, IFT46, MYO7B, MUSK, EEF1AKMT1, SNUPN, CNPPD1, ZDHHC7, WRNIP1, WEE1, MRTO4, PAGR1, PYGL, PPIC,
LGR4, PSME3, RBBP9, ESYT3, GMNN, LASP1, EHD3, ADIPOR1, TUB, WDR7, ZNF318, SELENOI, CNRIP1, EXO5, GXYLT2, GPAM, BIRC5, NUDT21, ULBP2, SACK1D, H2AZ2, HSPA8, P2RX6, MTA3, PKNOX1,
EEF2K, UTP18, SEC11A, LAS1L, LDLRAP1, PDXDC1, RWDD2B, B3GLCT, RIMBP3, ENTPD1, HNMT, GJA1, APPL2, PIGC, TEX2, HOXC6, MPG, ZBTB14, ATP9A, CKAP2, IDH2, FLYWCH2, PER3, KCTD20, CBX6,
INPP4A, ACVR1B, DZIP1, CHD3, CHST10, TMEM223, LAMA4, GPAT3, TCOF1, GRSF1, RETSAT, TM4SF18, SLC30A8, PMP2, BTBD3, TXNDC12, PHF2, MCM6, ERMP1, HACD2, DPY19L4, S100B, HOXC4, ELP4, SEPTIN2,
CCN3, SNTB2, CENPU, C1QL1, DPY30, LYRM7, CDCA7, AURKA, MKRN2, TIRAP, TYW1, RSU1, SHROOM2, PRKCA, PRDM10, KIFBP, SNX30, PPP4R1, MESP1, CYB5R1, UHRF1, PRR12, ECI2, RCC1, NAA40,
FANCC, KLHL12, TIPE1, WDHD1, STEAP3, SCG2, TMEM237, AK1, SEC61A2, ZCCHC17, SHCBP1, NACC2, C5orf24, PRPS1L1, NUSAP1, NUP42, CDK5RAP2, SVIP, UBE2D2, CLCC1, LIMD1, NHEJ1, THOC3, NDUFAF8, FLRT3,
ARL4C, ABI2, COA7, SLC12A8, MAG, ATP6V0E1, CCT6A, MAMSTR, ALKBH5, SEC22C, CCNE1, EPDR1, CAVIN3, PCDHGA1, NIPSNAP2, ERLIN2, DBN1, MACROH2A1, EML1, PCTP, NUDT9, SYT12, ANXA1, WDR76, NCAPG2,
CCDC136, EEPD1, MCMBP, R3HCC1, FAM43B, ARHGEF9, PBX1, COPS4, TMEM97, GIT2, PCDHA11, KCTD3, STON1, MSH2, STXBP1, TXN2, VWA8, QDPR, TAOK3, DLAT, INPP5F, RACGAP1, MLLT11, TAF5L, LDLR,
SPNS1, EIF4EBP2, HIP1, TXNDC15, INPP5A, TNFRSF21, EID1, PDE4B, AGAP1, PTPRJ, NUDT16, CDC7, EMP2, AKAP1, MTHFD1L, EXOC4, CFH, GABRE, OSR1, RPS26, BICC1, CCNB2, SINHCAF, TGFB2, NEIL3,
SEH1L, DDHD2, MRPS34, UBXN8, RAD51C, SLC6A4, NFATC3, DGCR6L, RAB4A, CMSS1, DEPDC1B, STAG3, SMAP2, CHD1L, GLO1, GPR107, CFAP300, UQCR10, PSMD1, DSEL, TTL, HMGN1, OIP5, PIP4K2A, PYDC1,
NUP133, PERP, RGS4, VIPR1, PPP1R9B, ATP6V1E1, ZNF521, EIF2B1, FARSB, PPP2R5A, PITPNA, ABHD5, ANO10, TXNIP, CASP2, COX16, MCM10, CDK2, KDM1B, SNX18, TCFL5, FIGNL1, ARL4D, SYAP1, SAAL1,
MCC, CTNNBIP1, CHAF1A, NEK2, VSIG10, PIP4K2B, ZFYVE9, AMOTL1, ZNF786, MSMO1, NEK6, GPX8, CEP78, PARP1, PEX19, SYCP2, MINPP1, KNSTRN, ABCB6, DTL, IFT172, MAGED2, LAMC1, SELENOT, BNC2,
MRPL24, SMIM10L1, PROS1, LUM, SETD7, SPEF1, CCDC51, PCDHB14, SOAT2, EEIG1, SUSD5, ATXN10, ZC4H2, CCT3, INTS10, DUT, PM20D1, HACD3, PRPS2, ARHGEF10, TMEM14A, NMT2, MRPL16, CCDC134, UBTF,
NETO2, PDLIM1, ENOPH1, FAAP24, SAMD13, ZNF260, RTKN, DSCC1, NEMP2, FBXL17, ROPN1, TIMM21, RTRAF, TMEM164, TGFBRAP1, CETN2, CEBPZOS, CYB5R5, FAIM, VANGL1, HJURP, QTGAL, KIAA1549L, PPP1CC, MID1IP1,
THBS2, CAB39, HNRNPUL2, UCHL1, SMCO4, ERO1A, SAE1, HSF2BP, VCF1, TPCN1, ADAM12, CDCA2, CEP41, GLUL, ARPP19, PPP1R3D, FAM114A1, HNRNPA0, GPSM2, VBP1, CENPI, DSTYK, COPG2, CDKN3, SF3A3,
GPR137B, NNT, SEMA6D, HDDC3, FOXJ2, ESS2, PAFAH1B2, RNPEP, NDUFA6, KRT80, TXNRD1, AGFG2, CARNMT1, FUT8, GRID1, SPDL1, PDE7A, TGM2, MARCKS, GLB1, ZNF692, DLX1, OAT, TXNL4A, KDM3A,
EPB41L4B, TCAF1, MYLK, ZBTB8A, GYG1, PURA, TRIM32, ADIPOR2, TPD52, DNAJC9, UGP2, WWP1, ENTPD5, NTNG2, MOSPD3, MZT1, AP3S1, SMAD3, GNPAT, GCNT1, MIPEP, PSG4, TARS2, KIAA1549, LAMB1,
UBE3C, CCNE2, CPT1A, KCTD15, GLOD4, ZNF532, XPO7, GLCE, SH2D4A, RCCD1, NFS1, LBR, EID2B, VDAC3, CBX3, ALDH7A1, LEPROTL1, PLCE1, CALM3, HSDL1, TRERF1, HDAC3, PCDHB13, MYH10, PPARG,
IMMT, PTPRN, OTX1, ATPAF1, COG8, FSTL4, MTNAP1, CYP51A1, ECHDC1, METTL4, RAB3A, ZNF639, PDZRN3, ALDH9A1, PGM2, ANKRD44, SLC24A1, GCSH, POLRMT, RFC3, KCNK2, MN1, FDFT1, RNF20, KBTBD7,
ERH, TSPAN5, PGPEP1, RANBP1, HEMK2, RPP30, ARMC1, GLT8D2, OSTF1, PTGR3, MRPL35, VAMP3, C12orf75, SPC25, NPR2, FZD1, CHAF1B, MRPL34, DCTN2, RABIF, POFUT1, GAGE12C, XRCC5, ATP5IF1, RNF150,
KIAA1143, GLYR1, CDK1, PCNA, PIGM, SAMD1, ANKZF1, RRAGD, ARL6IP5, EIF2AK1, RCAN3, CRACD, ZNF703, PCDH7, FEN1, RAB31, MKKS, LPCAT3, SH3BP5, TRAK1, CCNA2, NUP155, SHISAL1, GREB1, ALG6,
RNF11, CENPA, EVI2B, CMTM8, CPA4, SH3D19, PIGX, BAZ1B, KDELR3, DPY19L1, CNIH4, DIS3L, REEP5, PAICS, OPA3, ITGA6, CIPC, ADAM23, SCCPDH, RBL1, POLD3, ALAD, SCD, PTPN4, COPRS,
ZDHHC24, RXYLT1, PLEKHB2, MRPL36, DBR1, DMTN, SSH3, GLTPD2, ZMYND8, TGFBR3, CORO1C, C2orf72, CDYL, PITRM1, ZHX3, THEM4, NCAPD3, RANBP6, NAE1, GTF2A1, CALM1, FBXO4, GDE1, ELOA, TLN2,
KAT2B, PSIP1, FOXN3, NAA20, PLPP4, APBA1, INKA2, MAPK12, DCTPP1, HIPK1, VKORC1L1, XYLB, ANKH, HDGFL3, KCTD21, MGME1, SKA2, TMTC4, CNPY3, SCRN1, TCAIM, USP13, CNIH1, TICRR, PHF13,
GPATCH11, JKAMP, RBL2, TFDP2, RAB29, CAMK2G, UBE4B, SLC35F1, NID2, TWSG1, RTN3, KIF4A, AGPAT5, ARPC1A, DIAPH1, SPAG5, LMNB1, PADI3, ADH5, LTBP1, TAF9B, GNPTAB, RGS8, FBL, KCTD1,
SLC35A1, CCDC25, POGLUT2, CHPT1, IPO5, DEXI, CCDC102B, GLRX5, AMZ2, ANP32A, MCCC2, HAUS8, CRLS1, CAV1, EPB41L1, ZNF250, TNFRSF19, ELOVL5, EXO1, NUDT3, BRCC3, LZIC, BLM, RBBP4, STK38,
TANC1, PRMT6, TPST1, ZNF367, SMARCC2, TRIB2, PAPSS1, ACOX1, DCBLD1, COL9A2, CLASP1, NHERF1, ZWINT, CYB5A, TPGS2, CFAP298, TBC1D5, ZBTB7C, LANCL1, RHOF, RCAN2, NT5DC1, COA4, KDM1A, NCBP1,
SMARCD3, SETBP1, POU3F2, TSPAN6, USP5, FLNB, NIT2, RAI14, LSM14B, ABCG2, PDCD2, ANAPC1, CEP250, FAM120A, PHYH, MTRFR, ADO, NTPCR, PLEKHH1, ARHGAP44, GALNT10, RAB34, RDH11, PHKA1, SARAF,
GEMIN6, HLCS, HMGB2, SMKR1, DEPDC5, MDFIC, NT5C1B-RDH14, RAP1GDS1, PRKCZ, THRB, RAB26, F2R, MAGEF1, ABHD6, CHAMP1, RTF1, ITFG1, CCT2, MTCH2, IGFBP5, HMGCR, MSRB3, SMARCD1, IRS1, H2AZ1,
NDFIP1, PDPK1, STMP1, WDR41, NDC80, EXOSC2, PIGP, GDF11, TACC1, RPS6KA2, SLC23A1, SNRPD2, DNM1, ANKRD13A, TSPAN13, BRK1, CNPY2, RPL32, DAB2, GET1, AKIP1, CYP26B1, TBC1D24, MLPH, MACIR,
RHNO1, DHTKD1, MORC4, WSB2, YPEL5, COMMD7, EEF1AKMT4, HADH, CDR2L, PPP1R3C, JPT1, SLC17A5, CEND1, CKLF-CMTM1, SFXN3, CNN3, TPD52L1, CEP97, PNMA1, GLE1, POPDC3, SMARCC1, PPT1, MYL12A, MIEF2,
HIRIP3, RFC5, CYS1, SCFD2, PPIH, C4orf46, MAPRE1, MRM2, ITGAE, BZW2, AP1S1, NALCN, AFG3L2, MTHFD1, PDGFRA, WBP11, VTI1B, CEP20, GLI3, MCUR1, TSPAN3, KDELR2, POLR1D, ENSA, AKR1C1
